# Egr2 KD mouse GSE53388 sample 2292

Organism: Mus musculus
Source: Enrichr library Gene Perturbations from GEO
Set type: genes differentially expressed after knockdown, knockout, mutation or overexpression of the named gene
Resource: http://www.ncbi.nlm.nih.gov/geo/

Up-regulated or higher (195):
Ccn2 2010004M13Rik Zfp119a Speer4f1 Ca11 Reg3a Entpd1 D630038D15Rik Cracr2b Gm10266 Npc1l1 4930563J15Rik G530011O06Rik 1810008B01Rik Paqr3 Otoa Fasl Ighg3 Cma1 Ca2 Ces1g 5430410E06Rik Serpinb6e Aanat Tmem191
Lce3b Snrnp25 Gsx1 Cd200 2810001G20Rik Hsd11b2 Clcnkb Grip2 Clic3 Ntsr2 Dspp Kcp Igkv12-46 4930483K19Rik Trav13-5 Ighg Cep170b Glis1 Chp2 Ccdc57 Psca Capn11 Drc10 4832441B07Rik Rnf222
Xirp1 Or4c3d Gtf2h3 Crlf1 Atp2b4 Mpped1 Igkv9-120 D530031A16Rik Ajuba Klf1 Krabd5 Treh Ttc23 Lrch2 D18Ertd169e Ctse Nepn Tjp1 Chil3 Gzmm Krt19 Ihh Plppr3 9430053O09Rik Kcnk16
Krtap5-3 9130401L11Rik C78339 Psg28 4930525G20Rik 3110009E18Rik Optc A630023P12Rik Defb21 Cd24a B130052P14Rik Lgalsl 4930542N06Rik Hnrnpa0 4930488N15Rik Ampd3 S1pr5 Gm19569 Gm16794 Fndc10 Prl3a1 Mt2 Gypa Prorp Crygs
Slc25a37 AW107722 C1ql1 Atp1b2 Lrrc36 Tex101 As3mt Rnf183 Slc22a3 Stra6 1700109G14Rik 2310001K24Rik 4930517N10Rik Slc25a54 Ptchd3 Stra8 Wdr86 Cyb5r2 Ahsp Stamos Ermap 2610028E06Rik Cilp2 4930465M20Rik 5730526G10Rik
Slc5a11 Fpr1 Npvf E130119H09Rik AA517562 LOC102635639 Pklr Cldn13 Tdrg1 C030013D06Rik Nudt3 Gm829 Spdye4a 1700001G11Rik Smoc1 Klra5 5830416I19Rik Cyp4f39 1700086O06Rik Grp Ces2g Tmem181b-ps 1700085D22Rik Trav12d-3 Gja5
Lcn2 4930465K10Rik Camp P2ry2 Gm7854 Sult2a8 Blvrb Ptprv 1700092E16Rik Gucy2c Mpo LOC433053 H2-T18 LOC100862268 4933406J09Rik Hemgn Zfp982 Klhl23 Notum Cpeb1os1 Tcf15 Batf2 Trem1 Aqp1 Lyz2
Fgf10 4921536K21Rik Tescl P2rx5 Gfra4 A330001L22Rik Ighg2b AU020096 Angpt1 Hebp1 Ca1 Gm9828 Ppfia3 Yif1a Rdm1 Apobec2 Nhlrc1 Zfp454 9630002A11Rik Tfr2

Down-regulated or lower (404):
1010001B22Rik, 1500002K03Rik, 1600012P17Rik, 1600023N17Rik, 1700010N08Rik, 2410087M07Rik, 2510019K15Rik, 2600014E21Rik, 2810428J06Rik, 2900046D03Rik, 2900076A13Rik, 3110005L24Rik, 3110080O07Rik, 4833421K07Rik, 4930429D17Rik, 4930532J02Rik, 4930542D17Rik, 4930549O18Rik, 4930573O21Rik, 4930577N17Rik, 4930588G05Rik, 4930589P08Rik, 4930595D18Rik, 4931408D14Rik, 4933402C05Rik,
4933405D12Rik, 4933406C10Rik, 4933406J10Rik, 4933411B09Rik, 4933413C19Rik, 4933427J07Rik, 4933433M23Rik, 5031434O11Rik, 5033430I15Rik, 5730405O12Rik, 5730406G12Rik, 5730419F03Rik, 5830408B19Rik, 5830408C22Rik, 5830487J09Rik, 6030422H21Rik, 6030426L16Rik, 6230424C14Rik, 6720475J19Rik, 8430426J06Rik, 8430429K09Rik, 9130414P19Rik, 9330159M07Rik, 9530006C21Rik, 9530034A14Rik,
9530034D02Rik, 9530057J20Rik, 9630013D21Rik, 9830004L10Rik, A130006I12Rik, A230107O07Rik, A330023F24Rik, A430091L06Rik, A730062M13Rik, A930030B08Rik, AA386476, AA414903, Abra, Acvr2a, Acyp2, Adgb, AI225934, AI450241, AI616248, Aicda, Aif1, Aim2, Ak7, Aldh3b1, Alg9,
Alox12e, Amacr, Ankle1, Apol9b, Arhgef11, Aspm, Atoh1, AU015148, AU015247, AU021884, AU021895, Aurkb, AW049021, B130021B11Rik, B230220N19Rik, B3GNT1, Bag3, BB163080, BB166591, BC001981, BC005685, BC026600, BC030308, Bcat1, Bcl2,
Bmp2, Bpnt1, Brip1, Btg2, C030018P15Rik, C1qb, C330022C24Rik, C530045E16Rik, C77068, C77405, C77494, C77815, C79250, C79607, C80154, C87490, Cabcoco1, Cadps2, Caprin2, Capsl, Carns1, Ccdc112, Ccdc175, Ccn6, Ccnb2,
Ccrl2, Cd83, Cdc25c, Cdc6, Cdca5, Cdca7, Cdk14, Cdkn1a, Cdkn3, Cenpe, Cenpf, Cenpi, Cep55, Cerk, Chat, Chst14, Cldn16, Clec4d, Clspn, Coch, Col2a1, Cpm, Crhbp, Crtap, Csf2,
Csprs, Cstpp1, Ctnnd2, Ctsl, Cxcl10, Cxcl2, Cyb5r1, Cylc1, Cyp2c23, Cyp2r1, Cyp2s1, D12Ertd123e, D230021J17Rik, D3Ertd246e, D7Ertd481e, D7Ertd661e, D8Ertd56e, Defb3, Dglucy, Dntt, Drc1, Dstyk, Dync2h1, Dynlt2b, Dyrk3,
E2f7, Eldr, Enkd1, Epgn, Eppk1, Esm1, Espl1, Esyt3, F630007L15Rik, Fam110a, Fam124b, Fam72a, Fgf8, Fgf9, Fggy, Fkbp4, Flicr, G730007D18Rik, Gabra5, Gap43, Gas2, Gas2l3, GM10003, GM10114, Gm10409,
Gm10750, Gm11627, Gm13238, Gm13262, Gm13889, Gm15663, Gm16489, Gm17767, Gm19325, Gm19980, GM20265, Gm20362, Gm2137, Gm36856, Gm3893, Gm614, Gm6756, Gm7582, Gpr15, Gpsm2, Gpx8, Gsta4, Gtse1, Gzma, Gzmb,
Gzmc, H2-T11-ps, Hacd1, Havcr2, Hmga2, Hoxa5, Hpse, Hspa1a, Hspa1b, Hspa2, Hspb1, Hyal1, Ifit1, Ifit3, Ifitm1, Igfbp1, Igfbp4, Igh-VJ558, Igkv6-25, Irak2, Isg15, Itga1, Jagn1, Jpt2, Kcna4,
Kif11, Kif15, Kif4, Klhl12, Klrb1c, Knl1, Kntc1, Krt39, Krtdap, Lad1, Lif, Lin7a, Lix1, Lmod3, LOC100504828, LOC100505026, LOC100505173, LOC269472, LOC432459, Lockd, Magea3, Mblac1, Mcm10, Mdrl, Mela,
Melk, Metrnl, Mettl27, Mgmt, Mmp3, Morn2, Mreg, Mro, Mx2, Myl10, Myo3a, Ncapg2, Ncaph, Ndc80, Neb, Neurl1b, Nfkbid, Nipal1, Nlrx1, Npas2, Nuak1, Nudt12os, Oasl1, Obox1, Omd,
Or10a4, Or1e36-ps1, Orai3, Oscp1, Ovgp1, Pakap, Pbk, Pclaf, Pdcd1, Pdlim4, Phlda3, Pilrb1, Pimreg, Plek2, Plekha6, Poglut3, Pole, Polr3g, Pou4f1, Pparg, Ppic, Ppp1r3b, Prickle1, Proca1, Prpf18,
Prr11, Psd2, Psg23, Pspn, Psrc1, Ptgir, Pygl, Rad54b, Rbakdn, Rbm20, Rnpep, Rpl39l, Sall4, Sanbr, Scgn, Serpine2, Sfrp2, Sh2d1b1, Shcbp1, Shisa2, Ska3, Slc10a3, Slc16a7, Slc22a2, Slc22a29,
Slc23a4, Sat2, Slc6a19, Slc7a3, Slfn4, Sowaha, Spaca7, Spata33, Spc24, Spdl1, Spin4, Sqor, Srrm4os, St6galnac3, Stard6, Stil, Styk1, Syne3, Tead1, Tex52, Tex55, Tfec, Timeless, Tlcd1, Tlcd5,
Tmem74b, Tmie, Tnf, Tnfsf4, Top3a, Traf4, Trank1, Trgv1, Trip13, Trnp1, Tshz3, Tspoap1, Ttk, Tyrobp, Ube2t, Uhrf1, Vmn2r84, Vsig2, Wnk3, Zbtb45, Zfp458, Zfp563, Zfp667, Zfp764l1, Zfp90,
Zfp960, Zfp985, Zfp994, Zic2

Study: GSE53388
